# IPMK

Organism: Homo sapiens
Source: Harmonizome dataset LINCS L1000 CMAP CRISPR Knockout Consensus Signatures
Set type: gene perturbation
Association: gene-gene associations by differential expression of gene A following perturbation of gene B
Measurement: gene expression by L1000 assay

inositol polyphosphate multikinase. This gene encodes a member of the inositol phosphokinase family. The encoded protein has 3-kinase, 5-kinase and 6-kinase activities on phosphorylated inositol substrates. The encoded protein plays an important role in the biosynthesis of inositol 1,3,4,5,6-pentakisphosphate, and has a preferred 5-kinase activity. This gene may play a role in nuclear mRNA export. Pseudogenes of this gene are located on the long arm of chromosome 13 and the short arm of chromosome 19. [provided by RefSeq, Dec 2010] (NCBI Entrez Gene Database, 253430)

Increased expression (249):
RHOB, GPX3, IFI6, ISG15, AKAP12, IFI44L, KRT19, AKR1C3, IFI27, PSMB9, C3, TUBB2A, CST3, PLPP3, UBE2L6, S100P, NRCAM, DEPP1, ISG20, DUSP5, KRT18, TNIP1, SAT1, CYBA, SERPINA1,
MX2, SLC5A6, LGALS3BP, PLA2G2A, BCL2L1, USP18, PARP12, TRIB2, IFI35, KLF9, KLF2, PDE4DIP, ATF3, APOBEC3G, MX1, SNX10, H1-2, MYRF, FHL1, SDC4, BAMBI, CXCL13, IRF9, TGM2, IRF7,
RNF128, ANGPTL4, NDRG1, DUSP3, RRAGD, HERC6, H2BC12, REG1A, XAF1, DNAJC15, SPINK2, CD9, ACSL1, HERC5, DSP, APOD, IFIT1, SULT1C2, KRT7, DHRS2, ENC1, TGIF1, CHRDL1, OAS2, ADA,
BEX1, ADGRG1, PFKP, BST2, CDKN1A, RAMP1, NEAT1, PLVAP, ERAP2, LTF, KLRK1, ADM, ADAMTS1, FKBP11, GPX1, CCL5, IRF8, YBX3, POSTN, BIRC3, SHFL, SOD2, GRN, OAS1, BCL2A1,
POLR2D, ANXA10, CERT1, PKM, TGFA, MVP, TENM1, AKR1C2, FN1, IL6, CAMK2N1, CSRP2, CREG1, LYST, MAP4K4, UGDH, SMAD3, MT1E, CHI3L2, CD74, CHST2, RAB13, AKR1B10, AKR1C1, PAGE4,
DDIT3, IL32, CD320, BLNK, DRC9, SERPING1, ALDH3A1, HSPB8, CCL8, VWF, FUCA1, SLC1A1, ABCA8, MAN1C1, BIN1, GZMA, G6PD, ZEB2, ENO2, PLIN2, HLA-F, TPSAB1, AGRN, CFB, P4HA2,
PSMB8, S100A11, KCNJ16, AGR2, EIF3G, HILPDA, CCL20, PTPRN2, PCOLCE2, GALNT12, CTSH, VNN1, WARS1, SERPINE1, RHOC, SERPINF1, IRS2, CD69, SPINT2, RASGRP1, MYBPC1, IFIH1, ANXA4, FXYD3, LTBP2,
CXCL10, TAP1, TM4SF4, EEF1A2, GLRX, BSG, SLC67A1, PTPRM, TRAF4, STAT1, C1orf115, SLC7A5, ATP6V0E2, HMG20B, QPCT, CBX6, TSPAN7, SPATS2L, SLC12A7, DCK, PHLDA2, JUNB, SLC2A3, LYZ, CRYAB,
ASAP2, HTATIP2, FXYD2, PALLD, SCD5, DPYSL2, HGD, MT1F, MS4A6A, IFI30, F13A1, IFIT3, CCR5, IGFBP6, F3, ARPC1B, CSTA, BBC3, TCAF1, MICAL1, F12, LPXN, STC1, TSPAN4, BAG3,
TMEM176B, GPNMB, SYNE1, OASL, LCK, MMP7, MS4A4A, S100A10, GRB10, CYFIP2, PLCB1, CST7, GPI, ATP6V1F, ENTPD6, TSPAN1, AP1S2, PRF1, WSB2, MMP1, SLC4A4, PDE8B, PPIC, SQSTM1

Decreased expression (250):
LSM5 GNAS CEACAM5 SLPI CEACAM6 AUTS2 MARCKS CLIC5 WT1 SIRT3 MBNL1 DPYSL3 SCNN1A XIC PUF60 KIF20A SORL1 CLC LAPTM4B PTPN13 ESR1 CRISP3 S100A2 KLK5 ST6GALNAC5
LRIG1 USP6NL GAL SOX11 AQP3 CRABP2 TFAP2C THBS1 NDNF SLCO3A1 TAF9B ANOS1 ADD3 CYTL1 FAM120A KLK7 ARMCX2 OLFM4 SELENBP1 ZNF750 PRKDC CHEK1 CELSR1 SEC63 DDHD2
SPINK5 ZNF623 DHCR24 GREM1 NUDT21 MEIS1 HEATR1 DEPDC1 CYP2B6 TXNDC9 PRG2 DSC2 PIGB RET CPB1 POGLUT2 GGH HMGCS1 NSG1 GPSM2 SLC25A46 PLCB4 HOXD1 RFX5 MUC16
PTBP2 ID1 C8orf33 DDX21 FABP1 BCAT1 GALNT6 MPZL2 PELI1 XPO7 SLC34A2 MSLN LTA4H MPO GPD1L CCDC6 CST6 GAS1 DACH1 CXCL12 COL10A1 SQLE SCGB1D2 KIF11 FBXO21
MAP7 SFPQ ATP10B PDZD8 ANO1 NXN ADORA2B FRZB NMU LGR4 CAB39 MTDH GABRE UBE2E3 SRSF1 HNRNPA3 CDKN1B ADGRA3 TUSC3 VANGL1 SRR COL3A1 SC5D SFTPA2 SEPHS1
HDGFL3 SPRR1B VBP1 EPB41L4B ACAD8 DENND1B RAPGEF5 SRD5A1 TMEM45A KLK6 ALCAM MYH10 NLGN4X HNRNPH3 CEMIP CALML3 SERPINB4 DHCR7 KLK10 HMGN2 SPIN1 DEPTOR CYP4B1 FBP1 ATP5MG
MUC4 ZNF804A MLH1 NFIB CLNS1A CDS1 IL20RA RNF138 ELP1 KCTD12 GPA33 TYRP1 DNAJC12 CLEC5A BCLAF1 MCTP2 EXOC5 KLK8 STAU2 ECPAS MECOM BBOX1 CGRRF1 LEFTY1 SCUBE2
IRX5 SLC39A8 CYP2A6 SRP9 E2F5 DEFB1 SPRR3 VTCN1 PIP LIMCH1 USP1 SF3B1 AURKA E2F2 PDCD4 UBR5 NOX1 MATN2 COL8A1 KRCC1 PAEP SMARCA1 SLC11A2 TWSG1 SPAG1
CHIT1 TMA16 HCRTR1 BICD2 CORO2A SLC26A3 ARMC1 ZMYM1 NETO2 SFTPB PRR5L ARL5A CDC7 PDZRN3 UGT2B17 SS18 GTF2I MTFR1 KIF14 PKP2 CDH11 PFAS KIF2A ADSS2 RGCC
GNAI3 UBE2G1 MCM3AP-AS1 GRP DSG3 PRKCA EIF4G2 XPNPEP1 SPAG16 PIGC MAB21L2 FAM171A1 MFSD6 GAS2 RPRD1A ETS2 HSPD1 XK WIPI1 PTCH1 UQCRB PAFAH1B1 KLHL7 RPS17 PITX3

Link: https://ncbi.nlm.nih.gov/gene/253430
